Organism: Homo sapiens
Source: Enrichr library HDSigDB Human 2021
Set type: gene signatures collected for Huntington's disease research
Resource: https://www.hdinhd.org/

Genes (764):
ACP2, SPHK2, ADAM15, KNG1, DOCK4, ZNF691, CDH23, GMIP, TGFBI, PAK1, RNASE4, MAP4K2, CTSF, PHGDH, PFKFB4, LRIG3, IRF4, SULT1A2, SLC15A4, TLN1, GBP4, ST6GALNAC4, RAB39A, IL17RA, DUSP7,
MRC1, NME4, MAP3K3, CCL23, PNRC2, QRSL1, KHDRBS3, UNC13B, KLF2, ZNF436, DEXI, GPM6A, KIF5C, HPS4, TIGD4, RPLP1, ACVR2B, DAPP1, GARNL3, ELOVL1, GSTT1, ZNF608, UNC5A, EPN1, TYW2,
TUBB2B, RAB43, FEM1A, TUBA1B, SLC2A5, ADAMTSL2, CMTM7, PTN, PDE2A, ZNF398, IDH3G, ZNF394, THRSP, TCEAL5, NCAPH, ANKS1A, NIP7, MMAA, ACTN1, PLXNB3, AFAP1L1, NCF4, SLC16A9, CALM3, KLHDC8B,
B4GALT4, HSD17B4, BID, ARVCF, FES, GOLM1, RCC2, ANGPTL7, RGS10, TMEM135, ATP8A2, GMFG, TJP1, TLE3, ITPR2, PIP4K2A, DOCK3, ARMC3, LTC4S, TNFRSF1B, SPIC, ARID3A, SNPH, CLEC4A, KHK,
SLC26A11, RTN1, MGAT4A, NCOA4, PLD1, P2RY12, PTP4A2, CD82, PLEKHG5, NRSN1, GRAPL, RBBP9, SMCR8, SCG2, TGIF2, GNPDA1, PPP1CA, MAPK14, SIRT7, IL7R, WNK1, MRNIP, RGS19, ZNF251, ACY1,
PRAG1, MMP11, VRK2, TMEM44, RRP1B, DNAJB5, SESN1, DCTN5, JAK1, CX3CR1, TUBB2A, PANK4, GGTA1, EPHA2, ZNRF1, TWF2, CDKN1C, CSPG5, SLC46A1, CCDC28B, SQOR, RHOBTB2, BMP2K, PLCD1, P2RX1,
TMEM119, ALOX5AP, IVNS1ABP, STMN2, LIPH, RNF215, GMPR2, CD79B, LEMD2, ITGAM, CRKL, PBX2, FMNL3, FEM1C, EFNB1, TMEM63A, KLHL18, ZNF652, TBC1D10A, CALM2, TGM1, LRP6, KHDRBS2, HES1, C1QB,
FER, SSBP3, FRMD4B, ATP13A1, CD33, DBP, PLD4, SLC24A3, NDRG4, LFNG, DENND1C, VAV2, RMND5B, STMN3, LRRC3, MYO18A, CRIM1, SCAMP2, ITGAV, BACH1, KLF6, LATS2, KCNIP3, HMGB1, PPFIBP2,
ZNF212, EPS8, TSPAN14, CSNK1D, HEATR5A, LGMN, ARHGAP4, NR2F6, CYREN, SS18L2, GNG2, TMC7, MAPK7, ETV1, ABL1, BCKDHA, ABCA7, CAMK2N1, SAMHD1, STAMBPL1, ARPP21, TPST2, SYN2, HEATR1, E2F3,
SLAMF8, POFUT1, USP21, IL6R, VPS37B, MED12, DAGLB, NHLRC1, SLC1A2, MFNG, GIMAP7, TSPAN18, ARID1A, GIMAP1, FRAT1, ACTB, PLPBP, GNAI2, GCLC, RTN4RL1, GMEB1, LIMD2, RAB15, NGEF, ALKBH4,
CRIP2, SERPINF1, PLCL2, SH3BP1, CRTC1, RASSF2, TBC1D16, TRPM2, ARHGAP30, DUOXA1, USP4, PDCD2L, SYT13, CTNND2, ATP6V0A2, PLCD4, HK1, MIB2, PRPSAP2, CTNNAL1, TMEM50B, SYN1, ZMIZ1, CSK, ITGA9,
TBC1D9, GATM, POC1B-GALNT4, AP2A2, CNKSR2, RUBCN, SIGLEC6, DYNC1I2, PHF23, H6PD, PPP1R9B, NUDT16L1, NUP88, FGD2, CSAD, TRAF5, ZFP90, PLEKHO1, FTL, CYB5A, PSMC3, NCKAP1L, TRIM26, USP2, CSTF2T,
TXNDC11, NSG2, SPINT1, SLC13A3, DAB2IP, DOK3, ARMC7, GLA, TUBGCP5, PLOD1, NFIC, MKNK2, PRPF8, SLC12A5, DHX33, FCGR1A, SOCS3, TUBA1A, DST, CCDC12, AP3B2, IQSEC3, ARHGEF10L, HERC2, BZW2,
SULT4A1, LRRK1, NUAK1, SULT1A3, PKIG, PSD4, GRK2, RNF145, SPARC, CORO1A, IQSEC2, TOP3B, SELENOP, RAB3IL1, DNM1, B4GALT1, DNAJC7, CCL15, VAV1, MS4A6E, ZNF764, RGL2, NTSR2, OLFM1, CD163,
WDFY2, MARCKS, MMP2, UBE2Q1, ADRB2, ABI3, AZIN1, LY6G6E, BCAN, CLIC1, PITPNM1, GADD45G, ASB2, SYT1, CCDC93, UBC, PPM1L, SLC36A2, ASCL2, CIB1, KCNJ18, PEX12, ABCA9, HGSNAT, RGL1,
IMPACT, CCDC88B, ABCB4, RCSD1, GPD1, RGS1, CTDSP1, WAS, MAPK12, LGALS4, LHX2, STARD8, LST1, MAF, ZNF213, RNASE6, SFXN5, REEP5, PPP4R1, ZNF780A, TGS1, ZNF365, CD1D, ST3GAL5, IKZF1,
EXTL3, GNG10, KCTD6, ZDHHC14, CHGB, JUN, RNF135, PHF24, PELO, TRIP6, CCR5, SPACDR, MAN1A1, KCNK6, P2RY6, UBE2I, MYL2, CCM2, CASP2, PIK3CG, EPN2, MGAT5, GALNT12, TRIT1, TMEM59,
SFT2D2, PTPRJ, SLC7A8, CSNK2A3, CENPO, SLC29A3, ARHGAP45, DIRAS2, DIDO1, C1QC, PTPN5, NDFIP1, RASSF5, SLA, TBC1D14, FCGR1BP, SLC43A2, AP1B1, LCP1, MAP4K4, GTF2I, TPRKB, CASP8, TRIM47, SLC12A7,
SLC35D3, WASF2, CAMKV, TMEM141, CSNK2A1, OLFML2B, NFATC2, SIPA1, KCNJ12, NR2C2, BMF, BIN1, P2RY13, S100A10, C1RL, AP2M1, SVOP, THRA, IL16, PEBP1, GIMAP6, CSF1R, CYBC1, PTGS1, SULT1A4,
CHSY1, TBL1XR1, SLC39A12, CNOT8, PDLIM4, NFAM1, RNF167, FGD3, SNTA1, CAMTA2, GALNT10, ADORA3, IL21R, MRPL3, CMTM6, HNMT, AIF1, CAPN3, GDF15, HCK, TTC7A, FRAT2, KLK8, ENG, OPHN1,
KBTBD2, BCL9, HEXB, ACSBG1, ZNF706, RPP38, UNC93B1, SF3B3, ADGRG1, TXNIP, XRCC5, SNX6, ZNF710, CYSLTR1, CD164, TCEAL3, CAMKK1, ZFP36L2, NR1D1, EGLN2, RAB35, LEFTY2, TP53I11, SULT1A1, CEP68,
PLCG1, PRIM2, TMEM184A, EPB41L2, SLC5A10, NUMB, OMA1, PDXK, GRAP, ZNF235, GBP7, DUSP6, ZFP1, TBC1D5, ATP13A2, SEC16B, PISD, HLF, KLF7, TAGAP, PIK3R5, AKNA, IFI30, TPM3, TMEM86A,
TAX1BP3, LEFTY1, MFAP3, RHOB, MAPK8IP3, PPP2R2C, LRRC8A, ESPL1, TMSB4X, TPPP, ARHGDIB, CD209, TBKBP1, SLC7A7, SLCO4A1, OSGIN1, CAPZA2, RGS14, DUSP22, SLC16A6, QPRT, MTUS1, AMPH, F13A1, ADCY1,
OLFML3, NDOR1, ETFB, ALDOC, IDH2, SCAMP5, SOX4, TMEM18, HBEGF, KIF21B, MAPK10, NOS1AP, RNASE12, FLCN, HPS3, KLF10, LRBA, TLR4, TMEM37, GCNT1, HES5, ARHGAP27, EEF1A2, RGS2, GNB2,
LSM10, TEF, UPK1B, ZBTB6, RANBP10, CHST7, TTC9, DTX4, LGI4, PTGER3, SCN2B, ABCC3, ITGA6, F11R, ZNF628, GDF9, TALDO1, IGFBP4, ARID3B, TGM2, ELMO1, RNPEPL1, GBA2, ARHGAP22, DYRK4,
MLPH, STK10, SLC1A3, NISCH, TRIM11, ENO3, CASC3, B4GALT2, CAMK2D, ZNF592, CSTF3, LYL1, GALNT4, SNN, KCNMB4, GP9, FCSK, NRM, PIK3R1, ITPR3, SEMA4B, CRYBB1, ADA, FCHSD2, FCGRT,
SLC25A45, NEFL, SLC10A3, USPL1, PLSCR3, HFE, DPP3, ZNF566, ZMYM3, CACNA1F, GNA15, TGFBRAP1, LRCH4, GAL3ST4, SLC40A1, VIPR1, CMTM8, SH2B3, PDLIM5, LRP1, BAALC, TRAFD1, RAPGEF5, ARRB1, ZNF551,
INSIG1, SLAMF1, NRIP1, HDAC10, GLUL, ZYX, CLEC4C, EBI3, TBC1D13, ROGDI, PTPN1, BBS9, TBC1D2B, MYH9, CD81, PRKAB1, SMO, MGLL, TRIM8, BEX1, CD36, CHST8, DLGAP3, IFNGR1, CD302,
ABTB1, KCTD2, NCOA3, ZNF276, VAPA, CCND1, BEX2, KIFC2, NSL1, UBTD1, TIRAP, CST3, RAB6B, COL27A1, SPPL3, FEZ2, NOTCH2, GNG3, ZBTB43, SALL1, ETV5, CKLF, DENND2A, TK2, MGAT1,
RAB32, MMD2, PTEN, PRKCA, STAB1, CKB, CCL24, VPS18, ADGRE4P, ETS1, GSPT1, RPS6KA1, EEF2K, TMEM100, BTBD1, MORC2, AARS1, UBB, MTSS1, CTTNBP2NL, KCNK12, FZD4, SERINC3, CPLX1, MS4A6A,
ADGRE1, PLXNA4, LDB1, ATP1B1, TMEM38A, CLN8, TM6SF1, P2RX7, CDH22, MVD, KCNJ4, CRYBA4, CDCA7, SELPLG

Gene list: Genes Down-Regulated In Microglia Of AD Model Mice PMID26001565
Study: PMID:26001565
